Organism: Homo sapiens
Source: Harmonizome dataset Carcinogenome Chemical Perturbation Carcinogenicity Signatures
Set type: small molecule perturbation
Association: gene-small molecule perturbation associations by differential expression of gene following small molecule perturbation
Measurement: gene expression by L1000 assay

Increased expression (1000):
DDX10, PTGS2, CDKN1B, CXCL2, MTHFD2, WIF1, HMOX1, RAP1GAP, GLRX, LRP10, CTSL, DNAJB2, IL1B, GFPT1, TXNRD1, SQSTM1, CARS1, ARHGEF2, CHAC1, FYN, SARS1, TIMP2, P4HA2, CDPF1, UBQLN2,
TRIB1, MMP1, RAB21, LARP6, HERPUD1, NUCB2, SLC1A4, RASAL1, CAB39L, CCDC92, GARRE1, TES, RELB, MAMLD1, NCK2, TMEM127, WIPI1, AVEN, SLC6A9, BAMBI, AGR2, FAM114A1, STX4, INHBE, CEMIP2,
MACO1, AARS1, GARS1, CALCOCO1, COMP, TAAR5, BICDL1, STXBP2, GRIN2A, TAC3, BRAF, RAP1B, SLC7A11, B3GNT3, LOXL1, FOXO4, DRAP1, RFX3, IGF2R, GRB10, IQSEC2, CXCL3, POLD4, IGFBP3, MAP3K20,
ABCC1, CA6, CCL3L3, SEMA5A, ALOXE3, P2RX3, PCK2, NR5A1, CMKLR2, DLGAP4, ARMCX5-GPRASP2, THBS3, PGPEP1, CSF2, STC2, UGDH, CAPN11, H2BC21, ADGRG1, IL11, SHOX, DOK7, ZC3H12A, WFS1, KRT34,
MMAB, PCDHB8, RUSC2, WARS1, FGF20, NUPR1, RAI2, UBQLN3, MAFG, WRNIP1, ANKRD44, FICD, CCDC87, TNIP1, PRAMEF13, GABARAPL1, EMILIN2, NCF2, SLC36A1, DDX27, INPP4B, LOC102724560, NFE2L1, SLC28A3, MAP1LC3B,
MC5R, BCL2L2, MYL9, DUSP11, ALX3, PSG2, PLA2G2F, CCNA1, STXBP5L, ZNF235, CEBPG, SAGE1, ARID5B, GTPBP2, CACNA1C, IRGQ, LIN37, CIAO3, PACS1, CPSF4, TERT, CTIF, IFT54, ABHD4, ADAM2,
RPS6KA6, TIMM22, GPRC5D, MSX2, MMP9, CELA2B, FOS, KATNIP, OR10H3, PSG5, NALF1, YIPF3, CDH12, CREB3L1, NPC1, SPANXB1, FUT1, LGALS4, MFGE8, ACVR1, RASL10A, ADAM11, ZNF345, ADAMTS6, CYSLTR2,
GMEB2, UNC13A, COPZ2, FRMPD4, IL23A, ADAMTS2, ACTL7B, PPP1R13B, ZNF682, ADAMTS5, VSIG10, GPR63, PDHA2, VSIG2, CETN1, BCAS4, PLA2G7, FEZF2, CHD6, OSBPL2, HBEGF, PDXDC1, ATOSB, KIAA0319, ALAS1,
TAS2R16, HTR2A, WNT2, RAPGEF3, OR10J1, GPATCH2L, OPLAH, CADM1, TCP11, MAP1B, CHIC2, DCTN1, ANO2, KIR2DS2, THRB, DNAJC6, EIF4EBP1, GRM6, CANT1, PRMT8, DOC2A, DNAH2, NPHP1, COLGALT2, GPR50,
LOC128125814, MYH9, BET1L, INHBA, CAMTA2, CRIM1, CD55, PRAMEF10, DYRK3, MAGEL2, INSR, INHBB, SLC2A10, IL22, KRTAP2-3, CCR8, KIR2DL4, SLC17A5, TLN2, KRT12, RHCE, IL1RAPL2, SLC1A5, ICAM5, OR1A1,
HYOU1, NABP1, ZMAT4, GNAT2, ZFAND3, KRTAP1-1, OTUB2, KIR3DL1, CHRNG, PPP2R5B, OPTN, SYNE3, PRH1-TAS2R14, MUC13, CCL4, MYO16, CEP164, KERA, B3GALT4, ULBP1, HECTD4, CRYBA4, PTPN1, ARMCX4, LMX1B,
ZIM2, ABCA1, NHERF2, ZPBP, SHISAL1, AIPL1, KCTD14, CABP5, TNF, NT5E, ISG20, GCM2, TUFT1, OR2S2, NXF3, TLL2, HTR3B, LCOR, KLHL18, OR2B2, SLC30A4, SPIN2A, LEP, PDE1C, H2AP,
ARPIN-AP3S2, CLDN17, SCN3B, ITFG1, CERK, ZNRF4, MYF5, DGKB, DOT1L, PPP1R16B, NECAB2, FRMPD1, H2BC3, IQSEC3, OR2H1, AGPAT4, RASL11B, CLDN14, CBLN1, AMIGO2, PRSS16, GK2, CHRM2, OR11A1, GHR,
JHY, KRT83, ZFYVE9, MTMR10, SMR3A, SLC2A4, LRRK1, TRPV5, EPAS1, OR2C1, KRT3, STX5, EPHA7, PSORS1C1, TNFRSF11B, H2AC6, RBP4, ARID3A, TRIB3, ASB1, TRIM49B, DNAJC28, ZC2HC1C, DNAH17, GRIN2B,
TNFSF15, CCPG1, GHRH, MMP3, PDE12, OR10H1, DGKI, GPC1, CRISP2, MOCS1, KIF3B, CRB1, LUZP2, ART4, ZSCAN2, GFM1, CDH9, CAPN9, RNF39, KRT33B, CRYGB, MOGAT3, EPHA3, LEFTY1, KCNE2,
SLC8A2, HECW1, TWF2, SLC12A5, ARMCX3, PPP1R14D, CNKSR3, KIF26B, ATF4, ZFYVE26, CLCN4, NPBWR2, TTC21B, NPVF, SCN8A, GLRA3, LUZP4, MAN2C1, GYPB, GJB4, DUSP21, TNFRSF11A, PIK3CA, THPO, KIR2DS4,
CCDC30, TMEM8B, STAG3, PEX5L, ELAPOR1, IGF2BP2, PSG3, SEMG1, PYHIN1, SHC3, TEK, ST3GAL1, UNC5B, PSAT1, TAS2R10, DCSTAMP, KIAA0408, SYN3, ITGAV, NOS1AP, PRSS50, RHD, GPR15, TRIM8, SLC5A2,
STIMATE, SIL1, PNLIPRP1, SCGB1D2, BSDC1, STON1-GTF2A1L, TAS2R7, ADAM21, RASGRP3, IL37, ADGRE5, DOCK3, CA5B, EGF, RAVER2, GDAP2, LOC102725023, SEL1L, GML, FASLG, TCIRG1, NEUROG3, DOCK5, DRD5, CEMIP,
ZNF257, YIPF1, SEMA3E, SPSB1, MRAS, IL1RAPL1, GRIA4, HDLBP, GNRHR, RBMXL2, RAG2, TIGD6, TRPA1, LGALS13, CRLF2, ZKSCAN3, FSCN2, TRIM49D2, C3AR1, TRIM45, SLCO3A1, H2BC15, ZFP69B, TEX13A, CIRSR,
SPMAP2, LINC02854, RFTN1, STC1, LALBA, CDKL1, ACVR2A, RIPPLY3, TAS2R9, CCDC144A, NACAD, GDI1, RBM6, SERTAD3, PACC1, SMIM40, GCNT4, PRND, PRKCE, TBCEL, SPRING1, TESK1, ADAP2, GYPE, GLT8D2,
SIK2, PDCD1LG2, ASNS, CRISP3, DLX2, IL26, IL33R, SP4, ZNF674, PODNL1, TSBP1, SEC14L5, KIF24, FBN2, PCDHA10, KRT37, PAMR1, TEX14, DNAJC3, SYNPO2, MAGEC3, RPS6KA2, WBP1L, SHC1, CNTN5,
MSI1, KIR2DL5A, DIRAS2, GPR75, ZNF471, GPLD1, KCNK10, ZNG1A, CREB3L2, GPR32, PCDHB1, FGF4, ZNF215, TRHDE, EHD2, MORC1, LRIT1, SLC25A30, CNKSR2, IKZF3, CCDC177, CNNM2, NRDE2, SH3TC2, ATP4B,
KRTAP9-9, ZNF804A, LILRB5, KLF3, IL25, TMPRSS5, AMN, AANAT, PLXNB1, PCDHGA1, DLX5, NGF, ASCL3, RIMS3, RNF17, PGK2, IL6, FSHR, PRDM9, ZNF500, VPS50, SNX13, E2F2, NEUROD2, IL19,
BMP15, EFNB3, CDH8, XYLT1, OR1E1, PKD1, C2CD3, IFNA8, RNF122, LAMB3, PRKAA2, CRX, RUNDC3A, MMP27, SGCD, GID4, USH2A, KIAA1614, KCNJ10, SHCBP1L, NFKBIE, HSF1, TBXA2R, ARHGEF40, SORCS3,
CHRFAM7A, TBX6, CARD9, DIPK2B, SEMA6B, ZNF155, CHRM5, STT3A, EIF5A2, ADAMTS20, SSTR3, SYNGR4, GABRG3, TRIM10, TAS2R3, EFCAB6, SV2B, PTGDR2, CRELD1, ENPP1, RFPL1, IFNA5, MIMS2, IFNA2, TNN,
SCGB2A2, WDR13, IFNA21, GRM7, TRPC4, ZIC4, FRMD1, PPIL6, PSG6, PCDHA6, PCDHGB5, USP29, CHRNB3, MYH14, BMP4, MAGEB3, PHKG2, IL3, TBR1, SLC12A2, RNF103, RAD21L1, GNGT1, FAM246A, B3GALT1,
GAD2, SLC7A4, SNCB, MED8, TACR3, RHBDF1, CFAP68, ZNF701, TEX28, PID1, BTNL2, TTLL7, GNB3, ACRV1, RABAC1, EIF2B4, SLC6A5, TAS2R13, ADAM29, LRRC3, LOC124903372, MID2, SLC12A4, TAS2R8, SLC34A1,
XDH, CACNG3, DOK5, PLCH2, MC2R, CATSPERB, OPRK1, KIF5A, DRP2, NPY4R2, FGF5, ZNF80, CLEC5A, PPFIA2, PDE6C, CARMIL1, CNTNAP3B, JPH3, VEZT, SEPTIN5, BDKRB1, GNAZ, SOX2, EMSY, GCC1,
WNT11, GREM1, AICDA, CXCR6, MLNR, CREB5, IFNA1, SNAP29, ATF6, SLC26A1, RUNX1, KRTAP5-3, ZNF549, TBX1, SCN10A, HTR1E, CYTH2, G6PC2, COPG1, IMPG1, ONECUT1, KCNMB3, ZNF613, PCDHGA8, TTC22,
CACNG2, SCN4A, MILR1, INSL6, OSGIN1, TPP2, SARM1, HOXC5, SDC2, AFAP1, CTXND1, TULP2, ZNF222, PLD3, HDAC9, SDC3, TAS2R1, TMEM212, PCDHGA9, ZFPM2, RHAG, AMELX, CBARP, C2CD2L, NDUFAF5,
RAB6B, G0S2, LATS1, ZNF407, SPATA17, PDE4A, NXPH4, UBE2L6, PDE6H, SRY, MAPK11, CCT8L2, IDUA, KRTAP1-3, NOMO3, RALA, OR2W1, CNGB1, CYLC2, OLFM4, TMBIM1, NXPH3, SEMA3D, CHST4, OR7C2,
ADGRG3, SEMA3G, EDA, ACR, LY6G6C, TNFRSF10D, GRM5, PDGFRA, GABRA3, ADARB2, INHBC, ALAS2, LGI2, CDK19, BSN, FBXL7, MYO5A, CYBB, SEMG2, IRF9, GRIK4, CBLIF, NTF3, RNLS, H3-4,
USP47, PHF21A, NXPE4, MAP3K12, MTNR1A, CFAP44, THSD4, AGTR2, PLA2G4C, ACTL6B, ZNF507, ZNF514, BRSK2, ZXDA, IL10, MYH4, KCNJ3, SAMD4A, OLFML1, ZFR2, RRAGC, PRDM14, PCDHGA10, OGT, NDEL1,
MMP24, EFR3B, PSG7, SOX9, SH2D3C, FSD1, LHFPL2, IL1A, SHMT2, BTG4, SPATA7, TERF2IP, ZXDB, TEX12, NSUN7, SEC22B, PAOX, EXO5, P3H1, CYSLTR1, EPS8L3, ZNF214, HCN4, FAM13C, OR7A10,
POU1F1, H2BC17, GPR137, GPR176, ARID5A, TMEM143, LRCH1, PEX16, TMCC2, IBSP, KLK1, MICAL2, LRRC2, FUT6, NEU2, DRD1, PLEKHO2, ZNF585B, VPS51, MAGIX, CYP2C8, PRKACG, PYGB, PHF7, LYZL6,
PTK2B, MARCHF2, BDKRB2, ADAM12, SDC4, MINAR1, IL4, GRIK3, IL5, KCNJ14, ETV3, CHRNB4, CHRM3, CCL15, PDZD7, GAS6, IL12RB1, NMNAT2, OR2J3, MUC1, TAAR2, FFAR3, FAABTP, SMR3B, SELENBP1,
PDZK1IP1, ATP2B3, ADCY9, SPAM1, SOX1, PPP4R4, ADAMTS12, GBX2, MUC2, DLGAP2, NACA2, HTR6, ADAM9, SPO11, GNG13, FGF16, SLC5A4, DLX6, MBTD1, CFAP43, KCNA10, IL36RN, TM9SF3, DOC2B, ZNF75D,
UBXN1, BTBD7, SEC63, VNN1, ARHGEF15, ZNF764, PAX4, PCYT1B, STX2, MEAK7, ZNF343, KRT8, KIF17, CPLX3, ADCY10, DNASE2, PLCB1, GHSR, FBLN2, CCRL2, ATP6V1B1, C5AR2, GP6, HOXB8, APP,
LMAN1L, PCDHA9, MROH9, RMC1, OLAH, NSD3, CEMP1, PRELP, OR2B6, NGB, FGF23, KDM6B, ARHGEF7, OR1G1, TCP10L, F2RL2, RGS6, P2RX2, UGGT2, TRPC7, LOC107985101, DLGAP1, HCK, NHLH1, SLC17A7,
PDYN, USP53, PHF14, H1-2, ZNF415, CIBAR1, CD80, TOX3, ZNF81, IL12B, AP4E1, LONRF3, PBOV1, ZNF778, PLSCR2, FOXL2, FAM90A1, HID1, GATA6, OMP, AP3B2, CACNA1G, AKAP4, GEMIN8, OR2F1

Decreased expression (1000):
PCNA, DCK, UQCR10, CDC20, KIF14, TIMM9, KIF20A, UBE2C, LBR, FABP5, CCNB2, SUV39H1, PLK1, POLE2, RPA3, STMN1, C1QBP, HOXA5, CDK1, CD320, RFC2, CCNA2, CDK4, OAT, GTPBP8,
PSRC1, IARS2, DLGAP5, TOP2A, CENPA, B4GAT1, PPP2R3C, ADI1, SDHB, THAP11, MAD2L1, TSPAN6, MRPL12, SLC25A46, PRPF4, ITGAE, HDAC2, SLC5A6, GTF2A2, BIRC5, RGS2, PSMG1, PDSS1, TTK, ASPM,
PAFAH1B3, MSMO1, ELOVL6, CDCA3, UBR7, MCM3, GINS2, CDK7, PCBD1, VRK1, LAGE3, BOLA1, NLRP2B, TMEM109, ZDHHC6, NIPSNAP1, MYC, TEX10, BZW2, MCM5, HMGCS1, MCM10, TARBP1, HMG20B, TPX2,
HSPB1, TCERG1, MRPL3, COG2, ASF1B, HMMR, TACC3, PCCB, CDKN3, CYCS, AMDHD2, ALDOC, CPNE3, COQ3, CHEK2, TRMT5, FASTKD3, ABCE1, SLC35F2, SNRNP25, AURKB, MRPS7, LSM2, OXA1L, HADH,
YME1L1, SPDL1, SLC37A4, CDC25B, DERA, TRAP1, ADH5, POLR2K, HNRNPF, NME4, RACGAP1, MRPL17, SRSF2, POLE3, SNRPE, CKS2, NUP85, KIF23, NUP205, SLC27A5, NDUFB6, NEIL3, TRIP13, BACE2, LDHD,
EIF4E, CUTC, NT5DC2, IDI1, TFB2M, LYPLA1, PPA2, KANSL1, CENPU, RMI1, CEP55, TOMM6, MRPL16, PBK, CBR3, SEMA4D, CCNF, LSM3, TMX1, DBF4, RBM14-RBM4, KIF11, RUVBL1, FBXO5, NEK2,
ISOC1, PRR7, SDHAF3, PMPCA, PRUNE1, PIMREG, HJURP, SESN1, SPPL2A, AKT1, DEPDC1, PLS1, TROAP, CBX3, TDP1, EAPP, PSMD10, NUSAP1, EZH2, AXIN1, SH3D19, SRSF7, MRPS2, PYGL, CD58,
GYS1, GRSF1, DNAJC9, MNAT1, POLA2, OIP5, POLR3K, UCHL5, LMNB1, TSPAN3, POLR1A, MCM6, ELAVL1, MDH1, ITGB3BP, ERCC6L, EMC8, ENOPH1, GTF2H5, SNRPA, DNAAF2, CDCA4, NIT2, COASY, DNTTIP2,
POLR2F, SNRPG, BCL7B, ANP32E, GRPEL1, MTPAP, DSN1, KDM1A, PGAM4, NDUFS3, MIS18A, MGST2, NIP7, NAT10, CENPN, XPO1, PARP1, MCM7, NCAPH, TIPIN, TRIM28, CAPRIN1, MYCBP, NHP2, INTS12,
FEN1, WDR12, CDC123, NDUFA7, NOLC1, POLG2, ZWILCH, TMPO, INSIG1, CKAP2, SPAG5, PARP2, DHX29, RPL39L, DTYMK, RLIG1, POP5, GEMIN2, NELFB, RFC3, ARMC1, TSEN2, NSMCE4A, NOL8, SPC25,
LSM5, OXCT1, SNRPF, FAM216A, HAUS4, YTHDF2, CRYZ, LSM4, MRPL23, GNPDA1, GCSH, OXSM, MRPL42, RPP30, HMGB2, S100A4, KIF18B, NDFIP1, CHMP6, CASC3, DTL, CRTAP, KANSL2, ECD, SHCBP1,
FDFT1, COQ2, UXT, PEX3, BRIX1, ANXA7, PSME1, H2AZ1, TRIP6, NUP54, LYSET, SLIRP, DUT, TFB1M, SELENOW, ABITRAM, SNRPB, PUF60, COMMD3-BMI1, SRSF3, SRP9, NDUFA3, HEATR3, BAG3, CSTF3,
DONSON, NOP16, NPR2, ZNF274, NNT, RPP25, KIF4A, PTCD3, TUBA1B, NDUFB3, ZNF32, JPT1, ATP5PF, MRPS27, ANAPC15, CMC2, PSMA3, GET3, HSDL2, ACOD1, SDHC, SKP1, GLOD4, HSPA14, CDC6,
TBP, MKI67, TIMM13, CDC45, PGM1, DHFR, GATB, RRM1, AP5M1, FASTKD5, HNRNPA2B1, UBP1, H2AC25, SNRPD2, POLR2H, COMMD8, NEDD8, ACP6, PARPBP, RBM23, CHEK1, CCNG1, SOAT2, ZNF83, TTI1,
PUM2, DDB2, TMCO1, NOC3L, PCMT1, ETFB, CISD1, SIVA1, MAP3K4, GCA, MRPS16, NOL11, ASF1A, PRC1, UBE2V2, ENTR1, CDC23, CRYL1, DUS1L, TMEM38B, BDH1, ATP5F1C, SPTLC1, SIGMAR1, ESD,
PRKDC, CPVL, CLNS1A, CENPS-CORT, MCRS1, TMEM11, CHCHD7, ANAPC1, FKBP3, HSPE1, NDC1, MEMO1, ACYP1, TXNDC9, GGH, NCAPD3, MRPS35, FIRRM, CTR9, ORC6, SF3B3, AKAP10, RSU1, SMC4, DDX39A,
KIF18A, MELK, ERH, UNG, ATP5ME, NPM3, SF3B5, MRPL58, CCNC, RYK, BARD1, ANAPC5, PAXIP1, NXT1, TFAM, RUVBL2, KIF15, GIN1, PFN1, FOXM1, HMGN2, BTN3A2, CSE1L, ELAC2, NHERF1,
CCNB1, NMI, TRMT61B, GINS1, MOCS2, PAK1IP1, CTNNAL1, URB2, ANKRD17, NUP37, ZBTB11, PUS1, MTERF3, TMEM168, STX10, USP39, PLAC8, COMMD10, NUP133, DNM1L, MPHOSPH9, IDH3A, HSD17B10, RAN, PIK3R4,
HMGB1, MRPL39, ERAL1, RPL36, ARPC1A, MDC1, ATP5MC1, MRPL34, H2AX, FCER1A, IFRD2, BCS1L, MED21, AAAS, MORC3, THEM6, SYPL1, PPP1R8, TSNAX, NAE1, BRCA1, RPIA, MYBL2, NUP93, KIF20B,
FRG1, HNRNPK, U2SURP, PLP1, PMS1, CHRNA5, SSBP1, VBP1, DAZAP1, LSM7, TMEM14A, ZNHIT3, PSIP1, GALNT11, PRMT3, ANKRD10, G3BP1, NAA15, NCAPG2, SHQ1, NIPSNAP2, SIGIRR, UBE2S, SEPHS1, NOAZFP,
PRPF18, ALG6, HMGB3, EXOC5, EMID1, YEATS4, PRKAG1, THAP12, PLSCR1, EXO1, DBR1, TRA2B, AUH, DEXI, DHRS11, TUBB4B, CAMK2G, TEFM, FXN, FAM174C, SELENOT, GADD45GIP1, ATP5PO, IFITM3, GTF3C4,
NPY, GPHRA, RHOT1, INTS14, TGFBR2, BICD2, MTHFD1, RPRD2, BAZ1A, CDK2, CLPP, SLC25A11, RAB33B, SELL, GEMIN4, WDR83OS, MICU2, DHTKD1, UQCRFS1, FIS1, DARS2, UBE2D1, RPL26L1, USP1, TOMM22,
C2CD5, SRRM1, SNUPN, ATP5F1D, SINHCAF, MBIP, CENPX, NDUFA8, TMEM187, LSM6, HLTF, LIN7C, ACSF2, COPS4, PDCD2, NUP160, NMD3, NPC2, HMGCR, AURKA, AK4, ATP5MC3, GEMIN6, AGPAT5, KIAA0586,
SLC25A10, HOXA7, COX7B, SNRPA1, UBA3, NUP43, DDX46, MRPS34, GTSE1, CLUH, ABHD10, ZNF207, SMAGP, SUCLG2, WWTR1, SRSF9, IMPA2, HNRNPDL, POLA1, DCXR, IFITM2, PTER, IPO7, PFAS, ECHDC1,
RPP38, URM1, NIF3L1, EXOSC8, CASP8AP2, MRPS33, BTBD1, HYAL2, MARCHF7, MAP3K6, HPRT1, OSGEPL1, ACLY, TMEM126B, BORA, SS18L2, GNG10, CKLF-CMTM1, GCDH, APRT, TRIAP1, PALS1, PPIH, NUP62, TCTN1,
WDR43, TIA1, HSD17B7, NUDT1, SLC25A40, ASAP1, SLC9B2, PTMA, STOML2, UBL5, PTGES3, HOXA10, LACTB2, PPP1CB, HOXA1, CBR4, QDPR, YTHDF3, RAI1, PALB2, RTRAF, NCK1, ZNF106, ARL6IP1, NELFCD,
IGFLR1, MED28, HNRNPR, SKIC8, HAT1, B2M, HDHD3, GPSM2, RIDA, MPV17, PAICS, PCF11, MTCH2, CAAP1, SETMAR, GPN3, ATAD2, MRPL15, RNASE7, TP53RK, DHX15, NXT2, CDCA8, PA2G4, TOR1AIP1,
CCT4, IFT46, RFX7, SDHD, NDUFB1, TTC19, CLPX, ACTR6, COX16, SSNA1, THOC7, MRPL9, DPM3, ARFGAP2, KDM3A, RBMX, DENND1C, VDAC3, GGCT, POLR2L, MRPS22, HMG20A, TASOR, CAPN7, MIS12,
PPID, MCM4, PHB2, S100A2, UBE2E1, ASDURF, NLRP4, PNPO, PCLAF, SNX5, HNRNPAB, HSD17B12, FRAT2, MRS2, EBNA1BP2, NCOA4, TUBA1C, OXLD1, COX17, YARS2, SUB1, APPL1, GCFC2, CETN3, GPN1,
POLD1, NDUFC1, SAC3D1, ENDOG, LIPT1, MCM9, TMEM185B, TFDP1, ZMYND11, MRPL33, NDUFA1, BATF3, TCOF1, APOO, HOXA10-HOXA9, CDC25C, AKR7A2, NUCKS1, EIF2B1, CCT7, CDT1, HSPA4L, NCBP2, PPM1G, HDAC1,
DCPS, XRCC5, SERBP1, LOC112694756, PPIE, PRCP, RAD23B, PRMT1, PRKCH, CD46, FBXW2, CENPE, CCDC59, TRAPPC3, CAVIN2, DPY19L4, SRMS, DLAT, APOBEC3C, ARHGAP15, ATP5MJ, UQCRC2, ZMYM1, ADISSP, BZW1,
GABPA, ETV1, LRIG1, ATP5MF, TP53, CCNB1IP1, MRPS18B, TSPAN14, PSMA4, IRF2, DDX28, NOP56, POMZP3, RXRA, CHAF1B, ZAP70, ALDH3A2, ST20-MTHFS, PTBP3, PEPD, MAPKAPK3, CNPY3, MGP, GSTP1, BUD23,
PLK4, UBE2N, DHCR7, VANGL1, MAT2B, GSTA4, FAM111A, MLEC, GAMT, TMEM33, PMF1-BGLAP, PRPF8, SMARCD2, HACD3, MRTO4, RNF167, LAPTM4B, ACSL3, RNASEH2A, SPTSSA, LAMTOR3, MRPL19, CENPM, CABIN1, ZNF143,
FLOT2, SUZ12, MRPS30, NDUFAF4, NETO2, SPARC, SHMT1, RNPEP, POLR2B, SUMO4, LCP2, GLRX5, PRPSAP2, UBE3C, MRFAP1L1, ELP5, EVL, TCP1, ALDH3A1, RRS1, MMS19, CTDNEP1, TATDN2, KPNA2, SPCS1,
BRD3, TXN2, SUOX, MPC1, ACY1, AIMP1, DNAJC15, USP14, BSPRY, FKTN, RANBP6, SEC23A, RPS27, VDAC1, IPO4, G3BP2, AKAP7, SLC25A5, TMSB10, APEX1, HELZ, PRP4K, DEK, PLEKHJ1, S100A3,
B4GALT6, ALG8, HOPX, DNAJC24, SORD, CKAP5, SEPTIN7, RBBP4, AFG3L2, CDC7, NPLOC4, SIX1, RPS15A, GNPAT, DEAF1, SCYL3, COA1, INTS13, FANCI, PSMG2, PPP2R2A, ELP4, HMGN1, CUEDC2, C1GALT1C1,
NCAPG, ARFIP2, VKORC1, MLF1, CDC42EP4, TOP2B, TUBA1A, SPG21, ARL5A, ZWINT, PDHB, THYN1, TOMM70, ALDH18A1, XPO6, ARHGAP19, GALNT12, LRBA, TSTD2, SRPX, YTHDC1, WAPL, TIMM10B, IL13RA2, S100B,
RPS3A, UBE2M, P2RY2, IMPDH2, RFK, TIMM23, TMEM267, BCLAF1, MPZL2, RPL23A, SNU13, TRAPPC4, PRKCB, LARP4, VWA1, PRELID3B, PGRMC1, TAC4, TUFM, PPIC, ECI2, COPS5, RPP40, WDR37, PRMT5,
RRP1B, STK26, HMGN3, SRRD, FN3KRP, GOT2, TZMP1, HNRNPH2, NUP210, EIF4A3, NRIP3, MARCKSL1, CREB1, SUPT16H, POTEF, NARS2, PITRM1, SCD, TCTN3, BOLA2B, SNRPD3, HSD17B11, BLMH, DDX50, POT1,
UNC119B, TUBGCP4, GPX3, JPT2, METTL8, SF3A1, ATP6V1G1, GPD1L, LOC128966597, CAPZB, ECHS1, EPN2, NUP98, RAB5IF, DENND2D, SERPINB6, RAB25, PXMP4, HNRNPD, EPM2AIP1, CYFIP2, VPS45, EIF4ENIF1, GDI2, FCF1

Set: CRCGN016_MCF10A.WT.HP_24H:D05
nTZDpa 16.67 um perturbation at 24 h in MCF10A.WT.HP (Carcinogenome)
